# nisoxetine-3117

Organism: Homo sapiens
Source: Harmonizome dataset CMAP Signatures of Differentially Expressed Genes for Small Molecules
Set type: small molecule perturbation
Association: gene-small molecule associations by differential expression of gene following small molecule perturbation
Measurement: gene expression by microarray

Increased expression (100):
ACTC1 ADAMTS13 AKAP13 ALDOB ALK AP5S1 ATP2B4 BNC2 BTF3P11 C11orf16 CACNB2 CAMTA1 CAPN3 CCDC181 CD200 CD47 CD6 CDC14A CDC42BPA CDON CFAP70 CHN2 CLEC3B COL5A1 COL6A1
COLQ CREM CRP CST1 CXCL13 DCAF15 DLC1 DOK3 ECE2 ELK4 ENDOD1 F12 FADS3 FAM76A FGFR2 FOSL1 GABRR2 GCNT2 GNAZ GPM6A GPR153 GRIK5 GSPT1 HDAC11 HEYL
ICAM1 IL12RB1 INPP4A IZUMO4 KCNN1 KLK11 LSM4 MAP1A MEIS3P1 MFAP3L MOXD1 MYOZ3 N4BP2L2-IT2 NAALAD2 NBL1 OCM2 OR2H2 PADI2 PAX8 PEX26 PIWIL2 POU6F1 PRKAA2 PTCRA PXN
REC8 RGS12 ROM1 RPL3L SERPINH1 SFI1 SLC12A7 SNCA SOCS2 TAL1 TAPT1 TFAP2A THBS1 TMOD1 TPMT TRIM15 TRMT44 TUBB1 VPS13B VSX1 WWC1 ZFTRAF1 ZNF137P ZNF276 ZNF696

Decreased expression (97):
ABCA7, ADAM23, ADGRA3, AKTIP, ANAPC2, AP1B1, ASTE1, ATP13A1, ATP6V0E2, CAPN1, CBX4, CD3D, CDCP1, CHPF, CHRNA5, CLIP2, CORO7, COX16, CTSV, DNAJB2, DYRK3, ENTPD7, EXOC6B, FBRS, FGF9,
FKBP9, FOSB, GAA, GGTLC1, GRWD1, GSS, HRAS, IGF2BP2, IGLV1-44, IMPDH1, INF2, IQSEC2, KDM5C, KLHL28, LOC157562, LOC729164, MAGEF1, MICOS10P1, MRPL28, MTMR12, MUL1, MYL5, MYO1E, NAA80, NT5M,
NXPH4, OR1D2, PARG, PCDHGB5, PCYT2, PDPR, PGGT1B, PHKG2, PKIG, PPDPF, RABL6, RHOB, RIN1, RTL8C, S1PR4, SH3GL1, SIL1, SIRT6, SKI, SLC35H1, SLC68A1, SPRY1, ST7L, STEAP3, STX11,
SULT1A2, SURF2, TBC1D17, TBL3, TEC, TERT, TESK1, TMEM212, TMEM53, TRABD, TRAF1, TRAF2, TRMT61A, TRPM2, ULBP2, USB1, VPS33A, WDR18, WNT16, ZFHX3, ZNF493, ZNF557
